Gene set: KU-C103881
Species: Homo sapiens
Database: Enrichr library LINCS L1000 Chem Pert Consensus Sigs
Set type: genes differentially expressed after treatment with a drug or compound
Resource: https://maayanlab.cloud/sigcom-lincs/#/Download

Up-regulated or higher (249):
A2M, ABCA1, ACP6, ACTC1, ADGRA2, AGR2, AHNAK2, AKAP1, AKR1C2, AKR1C3, ALDH1A1, ALDH3A2, ALOX5AP, ANOS1, ARHGEF10, ARHGEF6, ARL6IP5, ARPP19, ATP8A2, AUH, AUTS2, AZGP1, BAZ1B, BCHE, BCR,
BMP7, C1QB, CAPG, CAPN7, CAPZB, CCDC47, CD14, CD93, CDC20, CDH2, CDK6, CEACAM1, CEACAM7, CHPT1, CLEC2B, COL1A2, COL9A3, CORO1A, CREB1, CSRP2, CTSC, CX3CR1, CXADR, CYTL1, DACH1,
DCPS, DEPTOR, DHTKD1, DIO2, DIRAS3, DLK1, EDNRA, EEF1D, EFHD1, EIF2S3, EIF4A3, EIF4H, ELAVL1, ELP1, EMX2, ENPP2, ERLIN2, EXPH5, FAM120A, FAM3C, FAR2, FBN2, FES, FGF9, FGFR4,
FNDC3B, FOXN3, FZD10, GANAB, GASK1B, GLUL, GNA11, GNA13, GNAS, GPC3, GPER1, GPRC5B, GRAMD4, GRB14, GSTA4, GSTT1, HEY1, HLF, HMGB2, HPGDS, HSD17B12, IFI16, IFITM2, IFITM3, IGFBP5,
IGFBP6, IGLL1, IL13RA2, IL2RG, IMPA1, IMPA2, IQGAP2, IRF2, ITGA4, ITGA6, JAM3, KANK2, KIF20A, KLHL41, LAMB1, LAMC3, LAMP5, LCP2, LIMS1, LMNB2, LRIG1, LRRC17, LSM7, LZTS1, MAN1C1,
MAP4K4, MAST2, MBP, MCTP1, MET, MGP, MOXD1, MPPED2, MRPL3, MSRB2, MTUS1, MUC5B, MYL1, MYO5C, NAA15, NAV3, NCKAP1L, NDUFA8, NDUFAF3, NEBL, NES, NID1, NID2, NR2F1, NUDCD3,
ODAM, OGN, OLFM1, OLFML2A, ORC5, OXA1L, PCYOX1, PDGFC, PDZD2, PEX6, PHKA1, PIN4, PITX1, PLAC8, PLPP2, PLPP3, PLS1, PLXDC1, PMVK, PNMA2, PODXL, POSTN, PRKCA, PRMT1, PROM1,
PRPS2, PRR5, PSMB8, PTCH1, PTGER2, PTN, PUF60, PUS7, RAB40B, RAD23B, RALGDS, RBPJ, RETREG1, RFC2, RGS4, RNF130, RPS4Y1, SASH3, SCNN1A, SELENOP, SEMA4D, SERBP1, SH3BP4, SIRT3, SLC2A10,
SLC47A1, SLIT2, SMAD2, SOBP, SOX11, SOX9, SPARCL1, SPRY4, SRD5A1, SRPX, SRSF1, STAU2, STC1, STK39, SYNM, TBC1D31, TBL2, TCF12, TCFL5, TCTA, TFF1, TGFBR3, THBS4, THSD7A, TIAM1,
TIMM13, TLR4, TM9SF3, TMEM14A, TMEM248, TMSB15A, TNFSF10, TNNC1, TNS3, TOP2A, TOR1A, TRA2B, TRRAP, TSPAN12, TSPAN7, TSPAN8, U2AF1, UBE2S, USP7, VLDLR, WWTR1, YME1L1, ZMIZ1, ZW10

Down-regulated or lower (243):
ZDHHC17, TUBA4A, RAMP1, SELL, IFT20, KLHL21, GDF15, CEMIP, BTG3, CCND2, GAS1, RUFY2, RAB32, IRS2, CPE, IFI27, TRANK1, CD52, MPO, CA2, ITGB7, STX12, MICB, DEFA4, WDTC1,
HOMER3, MAP7, HSPA1A, AGRN, TUBB2A, AQP3, CHI3L1, MFAP5, COL11A1, HSPA8, VAMP8, MICALL1, TSPO, DYNLT1, TOB1, S100A7, MT1E, IFIT3, GPATCH8, DHRS2, C7, IFI44, CSTA, DUSP5, PLXNB2,
SNX3, MAP4, AHR, RASA4, GOLGA8A, CALB1, CTSK, HBB, VPS28, RAB13, COMP, GBP1, NT5E, THBS1, AMIGO2, ABCA2, IRF7, IER5, HEBP2, SLC38A2, WSB1, GP1BB, MAMLD1, CLC, SCGB1D2,
QPCT, MT1F, SNCG, ENOPH1, CRIM1, MME, ILK, CD200, TMEM63A, RASGRP3, ISG15, YPEL5, GLRX3, FSCN1, ACOT9, SCD5, ACKR3, FADS1, TIGAR, BTG2, FOLR1, MAP4K3, UPK1B, NELL2, CCL22,
KLK8, HERPUD1, ALDH1B1, HOXB6, MDM2, REC8, SEC23A, NNMT, ZNF224, NR4A2, KLK10, CXCL8, PLCB3, HMGA1, SHTN1, MMP9, S100A8, CDC42SE1, CAST, CST3, ALDOC, TENT5A, DIPK1A, FN1, HSPA6,
PCSK1N, IPO13, BEX4, KLK5, FST, OPHN1, SERPINB5, LXN, SAMD4A, FEZ1, MYO1D, MCAM, MMD, TES, ELANE, KRT17, MX1, SELENOW, VAMP1, CCR7, CES3, S100A9, RPS27L, STX3, UBE2E1,
S100P, PPOX, ZBTB18, HOXB7, TFPI2, RAB29, AMDHD2, MAP1LC3B, DNAJB4, FOXC1, ATF3, PLCXD1, HSPH1, MS4A1, USP15, S100A12, ATP6V0B, TRIM2, KLK7, HERC6, LEPR, CRABP2, KRT14, FTO, CCN1,
SFXN3, AREG, CD40, SLC30A1, KRT23, ANXA1, UGT2B15, TSPYL2, NFIL3, FBXO2, RRM2, SNAI2, CHFR, DOK5, ZBTB20, TM4SF4, DNAJC6, CXCL5, UPK3B, RHOC, PTPRE, CCL17, HMOX1, SDC3, KAT2B,
ADA, LY75, DMAC2L, NPEPL1, JAK2, BASP1, CYB5R1, CD27, MN1, IFI6, MLXIP, RASSF2, TFRC, EIF5A, UBE2B, DUSP11, OAS1, LRRC41, CDKN1A, GABARAPL2, HBZ, AHSP, FGFR2, ADIRF, SCD,
CCNL2, RAB25, KRT81, RPS6KA2, DDIT4, TFPI, SLC1A1, SST, CXCL11, KLK6, AQP1, ASCL1, MRPS16, JAG1, CST6, HLA-DOB, CFD, SLC7A7
